Organism: Homo sapiens
Source: Enrichr library LINCS L1000 Chem Pert
Set type: genes differentially expressed after treatment with a drug or compound
Resource: https://clue.io/

Up-regulated or higher (102):
ABCA3, ABHD4, ACSL1, ADD3, APOLD1, BCL6, BHLHE41, BST2, C3AR1, C5AR1, C6orf62, CALHM2, CCDC28A, CCL5, CD302, CFB, CFLAR, CLEC7A, CLIC3, COL1A2, COL3A1, CTSL, CYP4B1, DAB2, DACH1,
DAPK1, DEPP1, DHCR24, DHRS3, DOCK9, EPB41L3, ERAP2, FAR2, FDFT1, FOXJ3, FYB1, GABARAPL1, GLUL, GRN, HECA, HMOX1, HOPX, HSPA1A, HSPB8, IFI27, IFNGR1, KCNJ2, KLHDC2, LIMCH1, LXN,
ME1, MGP, MS4A4A, MSL1, MUC1, NBR1, NOTCH2, PAPSS2, PBX1, PDIA3, PDZK1IP1, PLAAT3, PLAAT4, PLCB1, PLPP3, PNRC1, POSTN, PPL, RAB31, RARRES1, RASGRP1, RBM47, RGS1, RGS5, RNASE6,
RTN2, S100A10, S100A4, S100A9, SAMSN1, SCNN1A, SCPEP1, SEL1L3, SLC16A4, SOX11, SRGN, SRSF5, TARP, TFPI, TMT1A, TNFAIP6, TNNT1, TNPO1, TNS1, TPBG, TRIM22, TSC22D3, TSPAN12, TSPYL5, TUSC3,
UCP2, ZFAND5

Down-regulated or lower (44):
- ADORA2B (adenosine A2b receptor)
- ALB (albumin)
- AREG (amphiregulin)
- BZW2 (basic leucine zipper and W2 domains 2)
- C11orf24 (chromosome 11 open reading frame 24)
- CADM1 (cell adhesion molecule 1)
- CCND1 (cyclin D1)
- CD24 (CD24 molecule)
- CHGB (chromogranin B)
- COL6A1 (collagen type VI alpha 1 chain)
- EGR1 (early growth response 1)
- EIF4G1 (eukaryotic translation initiation factor 4 gamma 1)
- EREG (epiregulin)
- EXT1 (exostosin glycosyltransferase 1)
- FABP5 (fatty acid binding protein 5)
- FOSL1 (FOS like 1, AP-1 transcription factor subunit)
- G0S2 (G0/G1 switch 2)
- GADD45A (growth arrest and DNA damage inducible alpha)
- GAL (galanin and GMAP prepropeptide)
- HK2 (hexokinase 2)
- HSPA12A (heat shock protein family A (Hsp70) member 12A)
- ID1 (inhibitor of DNA binding 1)
- IER3 (immediate early response 3)
- IGF2BP3 (insulin like growth factor 2 mRNA binding protein 3)
- JUN (Jun proto-oncogene, AP-1 transcription factor subunit)
- MAP1B (microtubule associated protein 1B)
- MT1E (metallothionein 1E)
- NLE1 (notchless homolog 1)
- PDXK (pyridoxal kinase)
- PEG10 (paternally expressed 10)
- PHLDA2 (pleckstrin homology like domain family A member 2)
- PLAU (plasminogen activator, urokinase)
- PYCR1 (pyrroline-5-carboxylate reductase 1)
- RANBP1 (RAN binding protein 1)
- RBM3 (RNA binding motif protein 3)
- SERPINA5 (serpin family A member 5)
- SERPINE2 (serpin family E member 2)
- SNAP25 (synaptosome associated protein 25)
- STXBP6 (syntaxin binding protein 6)
- TFF1 (trefoil factor 1)
- TLCD3A (TLC domain containing 3A)
- TNC (tenascin C)
- TUBB2A (tubulin beta 2A class IIa)
- UGCG (UDP-glucose ceramide glucosyltransferase)

Gene list: LJP006 BT20 24H-WZ-4-145-0.12
